Organism: Homo sapiens
Source: Harmonizome dataset LINCS L1000 CMAP Chemical Perturbation Consensus Signatures
Set type: small molecule perturbation
Association: gene-small molecule associations by differential expression of gene following small molecule perturbation
Measurement: gene expression by L1000 assay

Increased expression (5):
- KIF14 (kinesin family member 14)
- GRB10 (growth factor receptor bound protein 10)
- PCK2 (phosphoenolpyruvate carboxykinase 2, mitochondrial)
- EGR1 (early growth response 1)
- SLF2 (SMC5/6 complex localization factor 2)

Decreased expression (8):
- CDC42 (cell division cycle 42)
- MS4A1 (membrane spanning 4-domains A1)
- WFDC1 (WAP four-disulfide core domain 1)
- DOCK5 (dedicator of cytokinesis 5)
- MAMLD1 (mastermind like domain containing 1)
- CCDC88A (coiled-coil and HOOK domain protein 88A)
- FAM131B (family with sequence similarity 131 member B)
- RBMS2 (RNA binding motif single stranded interacting protein 2)

Gene set: shahrm
